# CPC009 MCF7 24H-penicillin v-10.0

Organism: Homo sapiens
Source: Enrichr library LINCS L1000 Chem Pert
Set type: genes differentially expressed after treatment with a drug or compound
Resource: https://clue.io/

Up-regulated or higher (61):
- ABCA5 (ATP binding cassette subfamily A member 5)
- ABCA6 (ATP binding cassette subfamily A member 6)
- ACTL7A (actin like 7A)
- ADCK2 (aarF domain containing kinase 2)
- ALDH1A3 (aldehyde dehydrogenase 1 family member A3)
- ALG12 (ALG12 alpha-1,6-mannosyltransferase)
- ARHGAP19 (Rho GTPase activating protein 19)
- ART3 (ADP-ribosyltransferase 3 (inactive))
- ATP6V0A4 (ATPase H+ transporting V0 subunit a4)
- BEST2 (bestrophin 2)
- CALU (calumenin)
- CDH17 (cadherin 17)
- CLN8 (CLN8 transmembrane ER and ERGIC protein)
- COCH (cochlin)
- COL4A4 (collagen type IV alpha 4 chain)
- CYP1A2 (cytochrome P450 family 1 subfamily A member 2)
- DR1 (down-regulator of transcription 1)
- DTNA (dystrobrevin alpha)
- EIF4E (eukaryotic translation initiation factor 4E)
- ERBIN (erbb2 interacting protein)
- FGA (fibrinogen alpha chain)
- FOXM1 (forkhead box M1)
- HAVCR1 (hepatitis A virus cellular receptor 1)
- IFRD1 (interferon related developmental regulator 1)
- IPO7 (importin 7)
- ISG20L2 (interferon stimulated exonuclease gene 20 like 2)
- KCNN4 (potassium calcium-activated channel subfamily N member 4)
- KCNQ2 (potassium voltage-gated channel subfamily Q member 2)
- LDHC (lactate dehydrogenase C)
- LGR5 (leucine rich repeat containing G protein-coupled receptor 5)
- MAPRE2 (microtubule associated protein RP/EB family member 2)
- MBNL1 (muscleblind like splicing regulator 1)
- MGRN1 (mahogunin ring finger 1)
- MLNR (motilin receptor)
- MPP3 (MAGUK p55 scaffold protein 3)
- MRPL15 (mitochondrial ribosomal protein L15)
- MTERF4 (mitochondrial transcription termination factor 4)
- NEMP1 (nuclear envelope integral membrane protein 1)
- NOTCH2NLA (notch 2 N-terminal like A)
- NOX4 (NADPH oxidase 4)
- NR4A1 (nuclear receptor subfamily 4 group A member 1)
- OPRPN (opiorphin prepropeptide)
- OTOF (otoferlin)
- PARM1 (prostate androgen-regulated mucin-like protein 1)
- PATJ (PATJ crumbs cell polarity complex component)
- PLCE1 (phospholipase C epsilon 1)
- POU3F2 (POU class 3 homeobox 2)
- PPP6R1 (protein phosphatase 6 regulatory subunit 1)
- PRAF2 (PRA1 domain family member 2)
- PRPF18 (pre-mRNA processing factor 18)
- PRR5 (proline rich 5)
- RABGAP1 (RAB GTPase activating protein 1)
- RENBP (renin binding protein)
- SIKE1 (suppressor of IKBKE 1)
- SNHG20 (small nucleolar RNA host gene 20)
- SPP1 (secreted phosphoprotein 1)
- SRCAP (Snf2 related CREBBP activator protein)
- TDRD3 (tudor domain containing 3)
- TPI1 (triosephosphate isomerase 1)
- UBR7 (ubiquitin protein ligase E3 component n-recognin 7)
- WFDC8 (WAP four-disulfide core domain 8)

Down-regulated or lower (168):
A2M, ABCA2, ACAP1, ACAT2, ACO2, ACTG1, ADAM5, ADAMTS9, ADI1, ADM, ADRB2, ADSS2, AFG3L2, AGK, AGL, AGO2, AKAP17A, ALDH3B1, ALDH7A1, ALOXE3, AMELX, ANAPC5, ANG, ANKRD12, ANXA11,
APMAP, APOC4, ARHGAP35, ARID4B, ARRB2, ASGR2, ASIC2, ATG9A, ATN1, ATP2C1, ATP6V1C1, B4GALT4, BACE2, BCAP29, BCLAF1, BMAL1, BMP2K, BMP4, BOP1, BSPRY, CACNB1, CALR, CASP2, CASP3, CASP5,
CBX6, CCDC25, CCHCR1, CCL7, CCNL1, CD207, CD24, CD55, CD6, CD81, CDC14B, CDK7, CEP112, CEP57, CEP83, CHEK1, CHRNG, CIRBP, CNOT4, COASY, COG7, COPE, CORO1A, CPNE3, CREB3L1,
CROCC, CSGALNACT2, CSTF1, CTNNA1, CXCR3, CYP39A1, CYP3A43, DAB2, DBP, DCPS, DDAH2, DDX19A, DENND3, DGCR6L, DGKZ, DLEC1, DNAJC2, DNPH1, DOCK6, DPT, DPY19L2P2, E2F2, EBF2, EBP, EIF3M,
ELK1, EN1, ENPP1, EPB41L1, EPB41L3, ETS2, EXT2, FAM50B, FBRS, FBXL15, FKBP15, FKBP1A, FMO2, FOS, FUT6, GAR1, GART, GNAS, GNPDA1, GRM2, GRN, H1-6, HADHB, HARS1, HEMK1,
HFE, HLA-DRA, HLF, HLTF, HMGCR, HSPA1A, IMPDH1, INPP1, KHDC4, KNOP1, LAMA3, LINC00588, LINC01558, LSR, MIF, MNAT1, NFE2L2, NOSIP, NUP93, OXA1L, PANX1, PGAP4, PGRMC1, PIN1, PLA2G4A,
PLEKHJ1, PPM1D, PSME2, RAB31, RBM15B, RHOV, RXYLT1, SPATA6L, SQSTM1, TMCO1, TMEM230, TPD52L2, TSPAN6, UFM1, WASHC4, ZNF586, ZNF821, ZNF83
